Organism: Homo sapiens
Source: Enrichr library LINCS L1000 Chem Pert
Set type: genes differentially expressed after treatment with a drug or compound
Resource: https://clue.io/

Up-regulated or higher (110):
- ACKR4 (atypical chemokine receptor 4)
- AKAP13 (A-kinase anchoring protein 13)
- AKAP8L (A-kinase anchoring protein 8 like)
- AKT1 (AKT serine/threonine kinase 1)
- ALDOB (aldolase, fructose-bisphosphate B)
- ANAPC5 (anaphase promoting complex subunit 5)
- ANKRD12 (ankyrin repeat domain 12)
- ANKRD36BP2 (ankyrin repeat domain 36B pseudogene 2)
- ANXA2P1 (annexin A2 pseudogene 1)
- ANXA2P2 (annexin A2 pseudogene 2)
- APEH (acylaminoacyl-peptide hydrolase)
- APOC4 (apolipoprotein C4)
- ARSD (arylsulfatase D)
- ASGR2 (asialoglycoprotein receptor 2)
- ASRGL1 (asparaginase and isoaspartyl peptidase 1)
- ATG4B (autophagy related 4B cysteine peptidase)
- ATP2B2 (ATPase plasma membrane Ca2+ transporting 2)
- BAX (BCL2 associated X, apoptosis regulator)
- BNC2 (basonuclin zinc finger protein 2)
- BRCA2 (BRCA2 DNA repair associated)
- BSPRY (B-box and SPRY domain containing)
- BTD (biotinidase)
- C21orf91 (chromosome 21 open reading frame 91)
- CASKIN2 (CASK interacting protein 2)
- CBFA2T2 (CBFA2/RUNX1 partner transcriptional co-repressor 2)
- CCDC25 (coiled-coil domain containing 25)
- CCHCR1 (coiled-coil alpha-helical rod protein 1)
- CD81 (CD81 molecule)
- CDC16 (cell division cycle 16)
- CDHR1 (cadherin related family member 1)
- CDKN2D (cyclin dependent kinase inhibitor 2D)
- CENPC (centromere protein C)
- CNGB3 (cyclic nucleotide gated channel subunit beta 3)
- CNOT3 (CCR4-NOT transcription complex subunit 3)
- CNOT8 (CCR4-NOT transcription complex subunit 8)
- COPS7B (COP9 signalosome subunit 7B)
- COX7B (cytochrome c oxidase subunit 7B)
- CRELD2 (CRELD disulfide isomerase 2)
- CRK (CRK proto-oncogene, adaptor protein)
- CTRB2 (chymotrypsinogen B2)
- DDX31 (DEAD-box helicase 31)
- DERA (deoxyribose-phosphate aldolase)
- DICER1 (dicer 1, ribonuclease III)
- DTL (denticleless E3 ubiquitin protein ligase adapter)
- DVL1 (dishevelled segment polarity protein 1)
- EDA2R (ectodysplasin A2 receptor)
- EID1 (EP300 interacting inhibitor of differentiation 1)
- EML3 (EMAP like 3)
- EP300 (EP300 lysine acetyltransferase)
- EPOR (erythropoietin receptor)
- FBXO24 (F-box protein 24)
- FLAD1 (flavin adenine dinucleotide synthetase 1)
- FNBP1 (formin binding protein 1)
- FOXO4 (forkhead box O4)
- GRID2 (glutamate ionotropic receptor delta type subunit 2)
- H3C11 (H3 clustered histone 11)
- HFE (homeostatic iron regulator)
- HMBS (hydroxymethylbilane synthase)
- HSP90B1 (heat shock protein 90 beta family member 1)
- HSPH1 (heat shock protein family H (Hsp110) member 1)
- IFI44L (interferon induced protein 44 like)
- IMPG1 (interphotoreceptor matrix proteoglycan 1)
- INF2 (inverted formin 2)
- ING1 (inhibitor of growth family member 1)
- ITGB4 (integrin subunit beta 4)
- KCNK5 (potassium two pore domain channel subfamily K member 5)
- KCNQ1 (potassium voltage-gated channel subfamily Q member 1)
- KIFC3 (kinesin family member C3)
- MAP3K7CL (MAP3K7 C-terminal like)
- MARS1 (methionyl-tRNA synthetase 1)
- MELK (maternal embryonic leucine zipper kinase)
- MNAT1 (MNAT1 component of CDK activating kinase)
- MPP3 (MAGUK p55 scaffold protein 3)
- MTHFD2 (methylenetetrahydrofolate dehydrogenase (NADP+ dependent) 2, methenyltetrahydrofolate cyclohydrolase)
- NPM1 (nucleophosmin 1)
- NPM3 (nucleophosmin/nucleoplasmin 3)
- NPY4R (neuropeptide Y receptor Y4)
- NR4A2 (nuclear receptor subfamily 4 group A member 2)
- NREP (neuronal regeneration related protein)
- NRG1 (neuregulin 1)
- PDIA5 (protein disulfide isomerase family A member 5)
- PHC1 (polyhomeotic homolog 1)
- PHGDH (phosphoglycerate dehydrogenase)
- PKLR (pyruvate kinase L/R)
- PODNL1 (podocan like 1)
- POLG2 (DNA polymerase gamma 2, accessory subunit)
- PTK2B (protein tyrosine kinase 2 beta)
- PTMA (prothymosin alpha)
- RFPL2 (ret finger protein like 2)
- RFX1 (regulatory factor X1)
- RITA1 (RBPJ interacting and tubulin associated 1)
- RNH1 (ribonuclease/angiogenin inhibitor 1)
- RPL39L (ribosomal protein L39 like)
- SLC19A4P (solute carrier family 19 member 4, pseudogene)
- SLC27A3 (solute carrier family 27 member 3)
- SMARCD2 (SWI/SNF related BAF chromatin remodeling complex subunit D2)
- STIMATE (STIM activating enhancer)
- SUV39H1 (SUV39H1 histone lysine methyltransferase)
- SYNRG (synergin gamma)
- TADA3 (transcriptional adaptor 3)
- TG (thyroglobulin)
- TIMELESS (timeless circadian regulator)
- TJAP1 (tight junction associated protein 1)
- TM4SF1 (transmembrane 4 L six family member 1)
- TMEM258 (transmembrane protein 258)
- UBE2L6 (ubiquitin conjugating enzyme E2 L6)
- UBE3B (ubiquitin protein ligase E3B)
- WNT7A (Wnt family member 7A)
- WSB2 (WD repeat and SOCS box containing 2)
- ZNF586 (zinc finger protein 586)

Down-regulated or lower (76):
ABCA6, ADAMTS7, AIMP2, ALDH7A1, AMDHD2, ARHGAP19, ARHGAP22, ARHGAP33, ARID5B, ASAH1, ATF4, ATP2B1, ATXN2L, B4GALT3, BEND5, C2orf72, CA4, CACNG4, CACNG5, CALU, CARMIL1, CCR9, CD3E, CEP131, CEP72,
CHD3, CHD8, CHPF2, CLDN7, CLEC7A, CLN8, CTRL, CTSE, DHRS2, DICER1, DKK3, DOCK5, DTNA, EIF5A, EPS8L3, FAIM, FGA, FGF5, FMO2, FOSL1, FOXI1, GNAT1, GPD2, GPR137, GRM5,
HAVCR1, HBB, HCN2, HDAC6, HLA-DMA, HOMER2, ITIH3, JPT2, KCNJ3, KCNQ2, KRT10, LINC01565, NTRK2, OSGIN1, PRKAR1A, RUVBL1, SESN1, SH3BP5, SLC35F2, SNX13, TOP2A, ZNF783, ZNF79, ZNHIT2, ZNHIT3,
ZNHIT6

Gene list: CPC006 SNGM 6H-tpl2-40.0
